ARL4D
Homo sapiens, CM4AI KOLF21J CRISPRi Gene Perturbation Atlas, Harmonizome

Up-regulated genes (228):
A3GALT2, AAMDC, ABLIM1, ADGRA1, ADGRD1, ADPRS, ADRA2A, ANAPC7, ANKRD55, APOL1, ARHGAP36, ARSD, ASCL5, ASTN2, AWAT1, AWAT2, B3GAT3, BCL2A1, BEND2, BEST3, BMP3, C17orf75, C20orf203, C2orf80, CALHM5,
CATSPER1, CCR6, CD320, CD4, CD84, CDH17, CDH5, CEP295NL, CFAP74, CHMP7, CLCN4, CLDN14, CNTN5, COL19A1, CPB1, CPHXL2, CRB1, CREB3L3, CRH, CRLF1, CSAD, CST1, CTBP1, CXCR6, CYP4B1,
CYP7A1, DCAF7, DDX39B, DES, DLX5, DMRT2, DSPP, ELOA2, EXOC3L4, F2RL3, FAAP100, FAM209B, FAM53B, FGD2, FHL5, FSCN2, FUT6, FYB1, G6PC1, GAL3ST2, GALNT5, GATA5, GDF10, GET1, GNPTAB,
GOLGA8N, GPATCH2, GPR149, GPR37L1, GPR61, GPR84, GPRIN1, GRIN1, GTSF1, GUCA1C, HCRTR2, HHLA2, HMGA2, HMGCS2, HRH1, ICA1L, IL1R1, ISCA1, ISYNA1, ITGAE, KCNB1, KLHL38, KLK2, KNCN, KRTAP5-10,
LAMB3, LIMS3, LMBR1, LOC122455342, LRRC46, LYVE1, MACF1, MAD2L1, MAGEA10, MAGED4B, MAJIN, MAPK11, MBOAT4, MED20, MFHAS1, MIA, MLN, MRPS21, MS4A12, MS4A14, MS4A5, MSGN1, MT1M, MUSK, MYO1A,
NAA11, NBDY, NCKAP1, NEB, NFKBIA, NKAP, NLRP9, NMRAL1, NMUR2, NPAS1, NPLOC4, NRGN, NUDT16L1, NUTM2A, NXPE2, OC90, OFD1, OLAH, OPCML, OPLAH, OR10AD1, OR2J2, OR52E5, OR5B12, OTUD6A,
P2RX3, P2RX6, P2RY6, PAX5, PCDHA11, PDE4D, PDIA2, PDK4, PFDN6, PIGZ, PLA2G2D, PLET1, PNMA6E, PNMA8C, POF1B, PRPSAP2, RAB44, RALGAPA2, RETNLB, RIPK4, SAA2, SAG, SCAI, SCGB1A1, SCN10A,
SCN2B, SCNN1B, SDSL, SELENOS, SH2D6, SIGLEC7, SLC10A7, SLC15A1, SLC2A7, SLC35H1, SLC4A1, SLC5A12, SLC6A4, SNIP1, SOHLH2, SOX14, SOX18, SPAG8, SPATA9, SPC24, SPDYC, SPRR2A, SREBF2, SSTR4, SULT2A1,
TBC1D3B, TBC1D3L, TBX4, TBX5, TDRD10, TEX101, TEX13B, TFAP2B, TFEC, TLE7, TLX3, TMCO2, TMEM260, TMEM275, TPST2, TPTE, TSPAN16, TST, TYROBP, UBA52, UGGT2, UNC80, WNT16, XNDC1N, ZIC2,
ZNF112, ZNF324B, ZNF98
